Organism: Rattus norvegicus
Source: Enrichr library DrugMatrix
Set type: genes differentially expressed in rat or human cells and tissues after a compound
Resource: https://ntp.niehs.nih.gov/drugmatrix/

Up-regulated or higher (337):
Acaa1b, Acaa2, Acadl, Acadvl, Acat1, Acot13, Actr10, Adhfe1, Adi1, Adtrp, Aldh6a1, Amfr, Anapc11, Apoe, Apoo, Arl8b, Arpc1a, As3mt, Atp5f1a, Atp5f1c, Atp5mf, Atp5pb, Atp5po, Atp6v1f, Atraid,
Bbs2, Bcl7c, Bdh2, Bkgd, Bola1, Bri3, Brk1, Btf3l4, Bud31, C1galt1c1, C1h11orf58, C1h9orf85, C5h1orf174, C5h1orf210, Calml4, Cct2, Cd63, Ces1c, Chchd3, Chd1l, Chpt1, Churc1, Ciao2a, Ciao2b, Cidea,
Cisd1, Cldnd1, Clta, Cmbl, Cmc1, Commd6, Cox14, Cox7a2l, Cr1l, Creld2, Cstb, Ctsf, Ctsh, Ctsl, Cubn, Cyp2e1, Ddc, Decr1, Dnaja2, Dnajc15, Dph3, Dus1l, Dusp11, Dync2li1, Eci3,
Eef1b2, Eef1e1, Ehhadh, Eif2s2, Eif3g, Eif3h, Eif4e, Emcn, Enpep, Erlin1, Esd, Etfb, Fabp4, Fam162a, Farsb, Fcf1, Fh, Fkbp11, Fmc1, Fmo5, Fn3k, Folr1, Fth1, Fuca1, G0s2,
Gabarap, Gadd45gip1, Gchfr, Gemin6, Gk, Glb1, Glod4, Glrx3, Glul, Glyatl2, Gnmt, Gnpnat1, Grpel1, Gsta2, Gsta3, Gtf2h5, Hao2, Hddc3, Hdip1, Hibadh, Hmgb1, Hnrnpf, Hnrnpk, Hprt1, Hsbp1,
Hsd17b10, Hspa8, Hspe1, Ibsp, Ifrd1, Il33, Ilk, Inmt, Ipo7, Irf7, Katnbl1, Kdelr2, Kgd4, Klf15, Kmo, Krcc1, Krt7, L3hypdh, Lamp1, Lamtor2, Ldhb, Lias, Lmbrd1, LOC103690178, LOC494529,
Lsm3, Luc7l2, Lyz2, Macrod1, Manf, Mat2b, Mccc1, Mcrip2, Med21, Med6, Mgat3, Mgmt, Mgp, Mrpl18, Mrpl21, Mrpl27, Mrpl30, Mrpl32, Mrpl41, Mrpl42, Mrpl53, Mrpl9, Mrps28, Mrps35, Mrps7,
Mtarc1, Mtarc2, Nat8f3, Ncbp1, Ndufa10l1, Ndufa5, Ndufb10, Ndufb11, Ndufb2, Ndufb5, Ndufb7, Ndufs2, Ndufs6, Ndufv2, Nipsnap1, Nme2, Nme3, Nop10, Npc2, Npm1, Nptxr, Nr1h4, Nsa2, Nudt7, Nupr1,
Ostf1, Pabir1, Pacc1, Pah, Park7, Pck1, Pdcd2, Pdcd6, Pdcd6ip, Perp, Pfdn1, Pfdn2, Pfdn5, Pgcka1, Pklr, Plaat3, Plac8, Plpbp, Plrg1, Pnpt1, Pnrc2, Pc, Pold4, Polg2, Polr2f,
Polr2g, Prodh1, Prodh2, Psenen, Psma2, Psma4, Psma5, Psma6, Psmb2, Psmb3, Psmb4, Psmd6, Psme2, Ptcd3, Pxmp2, Rab5if, Ran, Rangrf, Rbis, Rbm3, Rbp1, Retreg1, Retsat, Rexo2, RGD1564906,
Rida, Rmdn1, Rnaset2, Rpl10, Rpl10a, Rpl12, Rpl13a, Rpl21, Rpl29, Rpl32, Rpl35a, Rps10, Rps11, Rps17, Rps19, Rps20, Rps3a, Rps5, Rps6, Rps7-ps20, Rps8, Rsl1d1, S100a16, Sap18, Sar1b,
Sat2, Sdf4, Selenof, Selenoh, Selenop, Skic8, Slc13a2, Slc15a1, Slc7a12, Smim26, Smim7, Snn, Snrpel1, Snx2, Spcs3, Spp1, Spp2, Ssna1, Sub1, Suclg1, Sult1a1, Sult1c2a, Tbca, Tceal8, Tgoln2,
Thnsl2, Timm10, Timm10b, Timm21, Timm8a1, Tmem11, Tmem147, Tmem252, Tmlhe, Tnfsf12, Tns1, Tomm20, Tprkb, Trap1, Trpm7, Txn1, Txndc12, Uba3, Ube2e2, Ubl3, Ucp1, Ufsp2, Ugp2, Upb1, Uqcrh,
Use1, Uxt, Vkorc1, Vnn1, Vps29, Washc3, Wfdc2, Wtap, Yrdc, Zfp541, Zfp746, Zfyve21

Down-regulated or lower (263):
Aadat, Abca2, Abhd14b, Acsm2, Acy1, Acyp1, Ahcy, Ak3, Akr1a1, Akr1b1, Akr7a3, Alas2, Anpep, Anxa1, Anxa5, Ap2m1, Apcs, Arf4, Arid2, Atf3, Atp1b1, Atp5f1d, Atp5mc1, Atp5mc2, Atp5mc3,
Atp6ap2, Atp6v1c1, Bckdk, Bex3, Bmal1, Bpnt1, Btf3, Btg2, Canx, Ccdc47, Ccn2, Cd74, Cdc42, Cdc50a, Cdh1, Cela1, Cfl1, Cideb, Clp1, Cltc, Cltrn, Cmpk1, Cndp1, Cnppd1, Cnpy3,
Coa5, Col4a1, Col4a5, Col6a3, Copa, Cotl1, Cox5a, Cpeb4, Cpq, Crym, Csde1, Ctbp1, Ctdsp1, Cxcl12, Cxxc5, Cycs, Cyp4a8, Dao, Ddit4l, Ddx6, Defb1, Dek, Diaph1, Dio1, Dnpep,
Dpp7, Dusp7, Egf, Eif4g2, Eif5, Eln, Emc3, Ephx2, Eps8, Eps8l2, Ermp1, Espn, Ethe1, Etnk1, Fam98a, Fbln5, Fbp1, Fbxw5, Fcgrt, Flna, Fmo1, Fos, Furin, Fxyd2, Gadd45a,
Gatm, Gc, Gclc, Ggh, Glmp, Glod5, Gphra, Grn, Gstt3, Gucy1b2, H1f0, Haao, Hadh, HIST1H4B, Hk1, Hmga2, Hnmt, Hnrnpa1, Hsd11b2, Iah1, Ier2, Igfbp5, Igsf11, Immt, Irf2bpl,
Itm2c, Jun, Khk, Kifc1, Klf9, Pnp, Lactb2, Lamtor1, Ldha, Ldhal1, LOC100125365, LOC302085, LOC690109, Lrp2, Lrpap1, Ltbp4, Lypla2, Macroh2a1, Manba, Map3k12, Marchf6, Mbd3, Mdh2, Mfn2, Mgst1,
Micos10, Mif, Mpc1, Mpnd, Mrfap1, Msmo1, Myh9, Ndrg1, Ndufb8, Nedd4, Nherf1, Nid2, Ninj1, Nit1, Nlgn2, Nrep, Osgin1, P4hb, Pacsin2, Palm2akap2, Pcbp1, Pecr, Pgam1, Pgap6, Pgk1,
Phb2, Plau, Plekha1, Plekhb2, Plpp3, Pnrc1, Popdc2, Ppfibp1, Ppp1cc, Ppp1r1a, Prph, Psph, Rab11b, Rab29, Rack1, Rbm8a, Rhcg, Rmnd5a, Rnf10, Rnf5, Rps15, Rpsa, RT1-Da, Rtl8a, S100a1,
Sc5d, Sdcbp, Sdhb, Sert1, Sf3b2, Slc16a1, Slc17a5, Slc19a1, Slc22a1, Slc22a12, Slc22a18, Slc22a2, Slc22a5, Slc25a3, Slc37a4, Slc38a2, Slc39a8, Slc3a1, Slc6a18, Slco1a1, Smad5, Snx3, Sod1, Sod2, Sostdc1,
Sparc, Spon1, Sptbn1, Srsf11, Srsf5, Stard7, Sypl1, Tagln2, Taldo1, Tff3, Tgm2, Tln1, Tmem50a, Tnc, Tnfrsf12a, Tollip, Top1, Tpcn1, Tpm4, Tpt1, Trappc1, Tsc22d1, Tspan3, Tuba1b, Tubb4b,
Txnip, Uap1l1, Ube2b, Ugdh, Umod, Uso1, Wbp2, Xpo1, Ywhah, Zeb1, Zfp36, Zfp36l1, Zfp36l2

Gene list: Fluvastatin-94 mg/kg in Corn Oil-Rat-Kidney-5d
